Organism: Homo sapiens
Source: Enrichr library LINCS L1000 Chem Pert
Set type: genes differentially expressed after treatment with a drug or compound
Resource: https://clue.io/

Up-regulated or higher (39):
IKBKB BRCA2 DNAH3 SUGCT KYAT3 APOC4 ESRRA ALDH6A1 CLPP FUT9 CAPRIN2 GNAQ AZI2 CHKB GYS1 C9 WBP1L RBM12B-AS1 BOLA1 GREM2 ARHGEF7 EVA1B BZW1 BGN DAXX
HOXA10 ASH1L ASGR2 ARPP19 MALT1 ADGRB3 APOD CXCR1 ERG28 CD40 GNG11 RAB27A BAIAP2 TXLNA

Down-regulated or lower (59):
- ADIPOR2 (adiponectin receptor 2)
- ANK1 (ankyrin 1)
- ARHGEF18 (Rho/Rac guanine nucleotide exchange factor 18)
- BNIP3 (BCL2 interacting protein 3)
- CALU (calumenin)
- CASP1 (caspase 1)
- CUL9 (cullin 9)
- DAPK1 (death associated protein kinase 1)
- DCAF11 (DDB1 and CUL4 associated factor 11)
- DLEC1 (DLEC1 cilia and flagella associated protein)
- DTNA (dystrobrevin alpha)
- DTX2 (deltex E3 ubiquitin ligase 2)
- EN2 (engrailed homeobox 2)
- ENSA (endosulfine alpha)
- EPHX2 (epoxide hydrolase 2)
- EYA2 (EYA transcriptional coactivator and phosphatase 2)
- EZH2 (enhancer of zeste 2 polycomb repressive complex 2 subunit)
- GPD2 (glycerol-3-phosphate dehydrogenase 2)
- H2BC8 (H2B clustered histone 8)
- HAVCR1 (hepatitis A virus cellular receptor 1)
- HNRNPR (heterogeneous nuclear ribonucleoprotein R)
- HSPG2 (heparan sulfate proteoglycan 2)
- IBTK (inhibitor of Bruton tyrosine kinase)
- IFNW1 (interferon omega 1)
- IKBKB (inhibitor of nuclear factor kappa B kinase subunit beta)
- IKBKE (inhibitor of nuclear factor kappa B kinase subunit epsilon)
- IMPDH1 (inosine monophosphate dehydrogenase 1)
- INPP5D (inositol polyphosphate-5-phosphatase D)
- IQCH (IQ motif containing H)
- IQSEC3 (IQ motif and Sec7 domain ArfGEF 3)
- KCNQ2 (potassium voltage-gated channel subfamily Q member 2)
- KDM4A (lysine demethylase 4A)
- KDM6A (lysine demethylase 6A)
- KRT31 (keratin 31)
- LPCAT4 (lysophosphatidylcholine acyltransferase 4)
- MEAK7 (MTOR associated protein MEAK7)
- MTHFD2 (methylenetetrahydrofolate dehydrogenase (NADP+ dependent) 2, methenyltetrahydrofolate cyclohydrolase)
- NCAPD2 (non-SMC condensin I complex subunit D2)
- NFKBIE (NFKB inhibitor epsilon)
- NOX4 (NADPH oxidase 4)
- NPAS2 (neuronal PAS domain protein 2)
- NRP1 (neuropilin 1)
- NRXN3 (neurexin 3)
- PCMT1 (protein-L-isoaspartate (D-aspartate) O-methyltransferase)
- PDE4DIP (phosphodiesterase 4D interacting protein)
- PPFIBP2 (PPFIB scaffold protein 2)
- PPIA (peptidylprolyl isomerase A)
- PPP1CA (protein phosphatase 1 catalytic subunit alpha)
- PPP2R5C (protein phosphatase 2 regulatory subunit B'gamma)
- PRAMEF11 (PRAME family member 11)
- PRDM16 (PR/SET domain 16)
- PRKCI (protein kinase C iota)
- RAB4A (RAB4A, member RAS oncogene family)
- TAF4 (TATA-box binding protein associated factor 4)
- TAF6 (TATA-box binding protein associated factor 6)
- TAX1BP1 (Tax1 binding protein 1)
- TCFL5 (transcription factor like 5)
- USP7 (ubiquitin specific peptidase 7)
- WFDC8 (WAP four-disulfide core domain 8)

Gene set: CPC013 VCAP 24H-c1386-10.0
